Organism: Homo sapiens
Source: Enrichr library LINCS L1000 Chem Pert Consensus Sigs
Set type: genes differentially expressed after treatment with a drug or compound
Resource: https://maayanlab.cloud/sigcom-lincs/#/Download

Up-regulated or higher (248):
ADIRF, SLC25A1, RAD51AP1, RGS2, PHYH, PSMB8, KRT5, UPP1, PBLD, KRT16, PFKL, SPRR2B, FHL1, MMD, NNMT, PARP12, KRT8, GDF15, FGFR3, TBX3, GCHFR, SERPINB6, IFIT1, BTG2, SFN,
TUFT1, KRT6A, TRIOBP, DGKA, TSPAN13, GPX3, BRCA1, CXADR, IFI6, CLTB, CKM, TIGAR, GSTP1, ANXA1, HERC5, RABAC1, MX1, NUSAP1, SERPINI1, IFI44L, ACTA2, ANXA4, LY6D, MICB, CSRP2,
S100A14, HOPX, IFITM1, SPRR1B, FDXR, STOM, TNFRSF10B, ITM2C, JOSD1, FXYD3, PACSIN2, MDK, ANXA10, CKLF, AKR7A2, DSG3, MT1H, FAS, RHOF, CYBA, MYL6B, FBLN1, PLSCR3, GCNT3, TNNC1,
BIRC3, KRT7, TYMS, KCNJ16, ADA, TNNT1, MX2, SGK1, ZNF185, BST2, AQP3, COQ8A, IFI44, MLLT11, OAS3, SFXN3, YPEL5, KRT17, TAP1, SAMD9, IFI27, LXN, CDKN1A, NBL1, SYNPO,
LYPD3, TMEM45A, ISG15, FSTL1, REG1A, CCND3, FAM111A, EPHA2, MT2A, MT1G, TP53I3, RPS27L, AKR1B10, KRT14, SP110, PIEZO1, SLC7A5, ZWINT, DDX60, PKP1, ID1, CYBRD1, PALM, S100P, CDK1,
LGALS3BP, CXCL8, RRM2, GJA1, CHST15, NQO2, IFI35, XAF1, NUPR1, MSRB2, USP18, S100A7, IFT25, GABARAPL1, SPRR1A, OASL, CRIP1, QPCT, TPM2, APOL1, MT1HL1, KRT6B, LPAR2, DTL, CCN1,
CCL19, SDC4, POLD4, CHEK2, MT1F, ASS1, FANCI, TUBA4A, CDC25B, PXDC1, CLIC3, MT1E, MYBL2, MT1M, TCAP, GPRC5A, RSAD2, MYBPC1, IFITM3, LAMA5, ASF1B, GNAS, CHAC1, GLRX, PSMB9,
TRIM29, ISG20, PCLAF, TSPAN4, CENPU, ECM1, SLCO4A1, APOL2, PDLIM4, HERC6, PI3, TM4SF1, OAS2, CRYAB, PLXNB2, IRF7, CXCL14, CD40, GSTM3, ADAMTS1, GREM1, SLC1A1, HTATIP2, OAS1, HSPB8,
IFIH1, EMP1, TM4SF4, TST, ARNT2, CES2, LY96, ABHD4, JCHAIN, IRF9, IGFBP6, BTG3, F2RL1, ETHE1, ELK3, SAT1, LGALS1, EEF1A2, IFI16, PRDX2, DUSP5, LBH, DDB2, AHNAK2, PDZK1IP1,
CARHSP1, LAMB3, SERPINB5, MXRA7, MICALL1, ATF3, TNFSF10, BDH2, SEL1L3, SIK1, S100A2, ETFB, KRT13, AKR1C3, IFIT3, DES, CCL21, KLHL21, CASP7, HPGD, SDC1, IL1RN, NAGK

Down-regulated or lower (241):
RLF BOP1 APEX1 TCERG1 SPIN1 VPS13B ARG1 MCF2L PUS7 LYRM4 PFN2 BBOX1 CCT6A SFRP4 HOXB6 DBF4 SYNCRIP RNASE2 NRCAM MARCKS PYCR1 MYC SCN3A BCLAF1 HNRNPH1
MRTO4 ABCE1 NR2F2 E2F5 SRSF1 PLCB4 HNMT C1QBP MRPL12 AUTS2 PSRC1 BCAT1 APOA2 SCGN GSPT1 GREB1 GAS2 PRTN3 CNN3 EPS8 CD200 TSEN2 MPPED2 SEC61G REPIN1
SINHCAF GTPBP4 CPM CLEC5A LRRC17 RTN1 ISOC1 PRMT3 FJX1 AGAP1 PRMT1 PTX3 NAA15 GPR88 OGT KHDRBS3 LRIG1 RPRD1A SRM MNDA MAGEA6 SETD6 SORL1 DLK1 AZU1
ENC1 ANKRD11 SNRPD1 SEH1L PODXL MAGEA12 NAT10 ALOX5AP RRS1 CHD7 CDC20 FBL E2F2 NOP16 RAD21 CD14 S100B PMP2 STEAP3 GNA13 WASL SLC1A3 PTPRZ1 PPP1CC TARP
KCTD12 KIF20A CLDN8 FCGR2A WT1 GPHN AGPAT5 CSPP1 AKAP1 LAPTM4B RPIA DUS4L NOLC1 SOX11 DDX39A EPCAM ESRP1 CTSG FCER1A MTDH SPON1 HSPE1 CDC42 NGDN LDAH
MYLIP RAD23B RRP15 F13A1 COMMD10 TGFBR3 CWH43 PUF60 TPTE USP7 AP2B1 RPL10 RSL1D1 HSPA5 GPM6A HNRNPA0 UTP20 SLC25A32 FBXL12 RGCC NBEA EXOC5 RNF138 WDR74 MRPL3
GABPB1 PLK1 BICD1 IGFBP5 COBL THOC2 LRPPRC PEG3 FAM86B1 RHOBTB3 HS3ST1 NOP14 DEPTOR KRAS ANKRD10 EML4 CCDC86 ANP32A IPO5 HSPA8 PRKAR2B HSPA9 ELANE MS4A3 DIRAS3
FOXD1 MAGEA3 PEG10 GAL POLR3B LSM7 INSM1 CEACAM8 SLC39A6 WDR3 COL15A1 SNTB1 GALNT7 FCER1G AGT SLC14A1 SATB2 SGCE SFPQ ABCC4 ZBTB10 RBM3 MYB NOL11 FASN
RIOX2 LTF GLUL TOP2B DKC1 SPP1 ASCL1 NBPF10 CD163 HBD WDR12 NUFIP1 AMMECR1 HUWE1 MRPS28 EREG PRG2 TFF3 CP U2AF2 EIF4G1 NOX1 SCRG1 ADORA2B CRISP3
VSIG4 CHL1 NAV3 TMEM168 MMP9 DDX21 SCYL2 ACSL3 TOX3 PGK1 MAN1C1 PUM3 PRPF8 CPD APBB2 GTF2I

Gene set: Aphidicolin
